Organism: Homo sapiens
Source: Enrichr library RummaGEO DrugPerturbations 2025
Set type: genes differentially expressed after treatment with a drug or compound
Resource: https://rummageo.com/

Up-regulated or higher (21):
TM4SF1, PKMYT1, ZNF420, AFAP1L1, AASDH, PLXNB2, MRPL37, TMEM44, GID4, DHX37, COPG2, ZSCAN26, TPGS1, ZNF573, FIGNL1, ZNF559, ANO5, SLBP, IL21R, SEC61G, BAIAP2

Down-regulated or lower (5):
- CTRC (chymotrypsin C)
- TTC21A (tetratricopeptide repeat domain 21A)
- ABCA6 (ATP binding cassette subfamily A member 6)
- STAP2 (signal transducing adaptor family member 2)
- RBFOX1 (RNA binding fox-1 homolog 1)

Set: GSE232624 4 V 1 ETHANOL HUMAN
Study: GSE232624
